Organism: Homo sapiens
Source: CM4AI KOLF21J CRISPRi Gene Perturbation Atlas, Harmonizome

Up-regulated genes (223):
ABCG5, ABHD16B, ACE2, ACER1, ACKR2, ACRBP, ADCY4, ADGRD1, AKR1B15, AKR1C2, ALLC, ANGPTL6, ANKRD2, ANKS4B, ANO3, AOC1, AP5M1, APBB1IP, APOC4, ARHGAP6, ARX, BMP8A, C10orf88, C17orf114, C18orf63,
CALN1, CAPN14, CCDC159, CCDC198, CCDC71, CD22, CDCP2, CDK20, CFAP97D1, CFH, CHAT, CHRM4, CIMIP4, CLDN23, CLEC18C, COX6A2, CPLANE2, CPSF4L, CPSF6, CSMD3, CSNK2A3, CTHRC1, CTXND1, CUX1, CXorf65,
CYP4F12, CYSRT1, DEFB131A, DGKQ, DLK2, DTNA, EDN2, ELAVL4, EPO, EPS8L2, ERVV-2, ERVW-1, F13A1, F7, FAM153A, FAM25A, FAM78A, FAT3, FIBIN, FOXE3, FRG2C, GAGE10, GATA1, GCGR, GCM1,
GFI1B, GH2, GJD3, GLTP, GNG13, GOLGA8N, GPR75, GPR85, GREM1, H2BK1, HAVCR1, HCRTR2, HERC6, HHAT, HKDC1, HNF1B, IFNE, IGFL4, IL12RB1, IMMP2L, INHBC, ITGBL1, KCNA5, KCNN4, KCNT1,
KCTD20, KIAA0753, KIF18B, KLK8, KRAS, LIX1, LKAAEAR1, LMOD2, LOC124903233, LRRC46, LRRC75A, LVRN, LY6K, MAPKBP1, MEIG1, MLN, MORN5, MS4A12, NBPF3, NDST1, NDUFA6, NIPA1, NOB1, NOTUM, NPAP1,
NPC1L1, NPY5R, NXF2B, NXPE2, OLIG1, OR2A5, OR2D3, OR51I1, OR52N2, OSR1, OTUD6A, P2RX2, PASD1, PCDHGA3, PCDHGB2, PDE1C, PDZRN4, PGM5, PHF24, PLCD4, PPA1, PRH2, PRICKLE4, PROM1, PVRIG,
PXDNL, QNG1, RASSF10, RGSL1, RIN1, ROPN1B, RSL1D1, S100G, SAA2, SBK2, SBSPON, SCGB1A1, SCNN1B, SDE2, SDR16C5, SEPTIN12, SIM2, SIX2, SIX3, SLC22A25, SLC25A34, SLC26A1, SLC35D3, SLC35G1, SLC37A2,
SLC5A1, SLC7A8, SLX1A, SMLR1, SMPD1, SOAT2, SOX18, SPAG8, SPAM1, SPATA9, SSTR1, SV2B, TAFA3, TAOK3, TBX15, TBX20, TBX22, TENT5C, TEX101, TGM4, TLR7, TM4SF19, TM6SF1, TMEM176A, TMEM213,
TMEM39B, TMX1, TRIM10, TRPV5, TSHB, TTC24, TTL, TTLL8, TULP3, TXLNG, TYR, UBE4A, UBXN1, URM1, VSX1, VWA5B2, WDR1, WDR26, WFDC13, WNK4, ZNF441, ZNF492, ZNF836

Silenced gene: SPAG9
